# 17beta-estradiol_mouse_prostate gland_GSE36630_ligand:127

Organism: Mus musculus
Source: Enrichr library Ligand Perturbations from GEO
Set type: genes differentially expressed after treatment with a ligand
Resource: http://www.ncbi.nlm.nih.gov/geo/

Up-regulated or higher (242):
Angpt2, Slc6a15, Dusp4, Zfp941, Tagap, Vmn1r174, Atp1b1, Folh1, Nqo1, Dkk2, Lpl, Arhgdib, Cd109, Mmp3, Itga2, Tram1l1, Gsn, Or51a25, Trpc6, Fam110c, Sstr1, Spata31d1a, Sprr1a, S100a4, Dpyd,
Plau, Etv1, Slco1a5, Lama2, Mfap3l, Grpr, Angptl7, Ptprn, Fgf7, Cd80, Lilra6, Slc16a12, Lrrc55, Cd24a, Mir9-1, Klhdc7b, Btbd3, Cpxm2, Olfr908, Or8b52, Zbtb8b, Rxfp2, Clcn5, Adam30, Spock3,
Gm9, Ddit4l, Or5w1, Myo16, Crabp1, Snora52, Hsd17b7, Gdf15, Idi1, Krt18, Znhit6, Tex19.1, Or2d2, Brinp3, Npy1r, 4930584F24Rik, Hmgcll1, Vmn2r26, Pappa, Cd44, Esm1, Or8g2, Clca1, Lce1c, Fyb2,
Jade1, Sbpl, Cck, Or4c31, Prune2, Mir34c, 9330159F19Rik, Pla2g7, Edil3, Pgr, Apol7c, Cavin2, Pde8b, Gpd2, Prr23a3, Cdkn1a, Lrrc8d, Emcn, Tll1, Rnf148, Ddias, Nrn1, Liph, Svs3a, Tex36,
Cks2, P2ry10b, Lpar1, Rgs5, Rdh19, Scn7a, Or5t15, Plk2, Akr1c14, Glp1r, Npr3, Ano3, Has2, Crip2, Vmn2r93, Gpr165, Lrrc37, Uchl1, Greb1, Clca2, Ptgs1, Tnfaip8l3, Ugcg, Or2ag20, Insig1,
Ly75, Fabp7, Gjb3, Crlf1, Tmco2, Or4f61, Magec2, Tnfsf18, Tac1, Pmaip1, Pou5f1, Gja1, Rspo2, Myot, Lgr6, H2al3, Mbnl3, Vnn1, Gm10398, Perp, Or55b4, Tfrc, Ephx1, Steap1, Nipal1,
Prl2a1, Or5l14, Mdm2, Or2b2, Ngf, Pla2r1, Serpinb9b, Or4c123, Dhcr24, Or5i1, Vmn1r48, Serpina1d, Prag1, Pjvk, Ctla2a, Gtse1, Or7d11, Jam2, Sema3a, Slc5a7, H2ac4, Galnt18, Lxn, Dcaf12l1, Prss23,
Tent5d, 1700006J14Rik, Nabp1, Snrpf, Masp1, Or2d3, Ltbp1, Ccnb2, Cemip, Rgs4, H3c15, Spry2, C1ra, Shox2, Cks1brt, Ramp3, Elavl2, Mgl2, C1qtnf3, Hoatz, Spp1, Ca12, Samd5, Or5m11b, Or5b109,
Cenpw, Krtap31-2, Alkal1, Bmp15, Thbs2, Zfp85, Or8g18, Kng2, Dcpp2, Grem1, Lrrc15, Or4c117, Cyp11b1, Vstm2a, Tex24, Galnt5, Cpe, Asb5, Mmd, Art2b, 1700123K08Rik, Map3k20, Depdc1a, Tfpi2, Or12e13,
Pi15, Ckap2, H2bc4, Gsto1, Snord61, Prxl2a, Itga4, Or5d38, H60b, Gm13629, Hmgcs1, Arap2, H4c11, Or52e18, Tspan13, Havcr2, Inhbb

Down-regulated or lower (358):
Acss3, Cldn24, Slc2a3, Bnip3, Pcdhb17, Iigp1c, Aldh1a1, Svil, Slc7a3, Slc8a1, Stard5, Lcn2, Lbp, Nckap1l, Tmem176a, Bend5, Vmn2r14, Sult1e1, Prickle1, Akap19, Angpt1, Pdlim3, Cd68, Moxd1, Klk1b3,
Fndc1, Col15a1, F11r, Tmx4, Penk, Synpr, Meox1, Ltbp2, Nrbp2, BC080695, Wt1, Cdh19, Mpzl2, Sipa1l1, Prrg3, Spef1l, Chodl, Stra6, Crispld2, Lyz2, Rnu5g, Or11h23, Or2y12, Dchs1, Plce1,
Gucy1a1, Mir376a, Gm5941, Mgat4a, Scn4b, Rbp1, Xaf1, BC023105, A830018L16Rik, Cyp2d22, Fmo2, Olfml3, Wfdc6a, Plod1, Matn2, Rdh10, Cacna1g, Cdon, Gm3892, Zfp1008, Mir376b, Isoc1, Nudt11, Ostn, Gbp9,
Csprs, Igfbp3, Slitrk4, Kcnj2, Gdpd2, Tmem100, Slc26a7, Dact1, Slc7a7, Lilrb4b, 4930449I24Rik, Cdh3, Dock10, Tro, Mkx, Adamts16, Zfp758, Fam78b, H19, Igfbp5, Gm13749, Arxes1, Egln3, Pmp22, Itga9,
Zim1, H2-T22, Alcam, Sesn1, Filip1, Pcdhb22, Selenop, Oasl2, Or5al1, Kcnma1, Plcb1, Mt2, Bicc1, Aldoc, Eln, 1700020A23Rik, Scgb2b2, B3galt2, Slc16a7, Cd36, Fmod, Lrat, Gm12618, Tgm5, Zfp874b,
Heg1, Pdgfrl, Clec11a, Cmklr1, Rpp25, Crygf, Mmp11, Sulf1, Tmem255a, Pcsk6, Cdc42ep3, Gria4, Pamr1, Itih5, Mir27b, Enpp1, Nkd1, Spats2l, Sparcl1, Higd1a, Pcgf1, Ifna2, Adamts9, Cd38, Ca6,
4921509C19Rik, Magea5, Itgbl1, Glrb, B4galnt2, Sfrp4, Or5b113, Mfap4, Nudt16l2, C1qc, Maob, AY036118, Or8b9, Dnase2b, Mgp, Smarca1, Rab15, Angptl1, Lum, Kank4, Slitrk6, Postn, Them7, Nalcn, Gm3893,
Gramd1b, Fam180a, Cfh, Bcl2a1c, Ifi44, Serpinb9e, Or4c108, Aicda, Rimklb, Or6c3b, Lypd11, Bmp2, Gas1, Phyhd1, A2m, Tmem178b, Enpep, Unc119, Gadd45a, Boc, H2ac6, Cdkn1c, Steap3, Nrk, Kcnt2,
Mest, Zfp518a, Neo1, Mfap2, Igf1, Cntn6, Mir16-1, Cntfr, Or4c35, Pcdh11x, Zfp185, Serpina1c, Wnt4, Txnip, Cfhr2, Birc2, Col14a1, Dhrs3, Capn6, Pi16, Slc7a2, Ifi208, Gatm, Or5w19, Nrp2,
Cped1, Mir99a, Usp17ld, Tgfbi, Pcdhb16, Islr, Pxylp1, Pard3b, Rarres2, Adgrg2, Mir376c, Nedd9, C1qb, Abca1, Gda, Lilrb4a, Arhgef26, Thbd, Dennd4a, Itga1, Ncoa4, Tmem176b, Or51a42, Mgst1, Tnfaip6,
Lgi2, Dpt, Hs3st1, Alox12, Igsf10, Zfp36l1, Igfbp6, Syt11, Zfp420, Pdk1, Dok2, Adh1, Acot2, Clip4, Prelid2, Milr1, Parm1, Nfia, Lyzl6, Enpp3, Fbln1, Col8a2, Ccl2, Zfp975, Scube1,
Kdr, Prss35, Tent5c, Trpc3, Fgf18, Susd2, Agtr2, Mirlet7a-2, Tcf21, Srgn, Dhrs7, Sncaip, Tenm4, Tcim, Pcdh15, Mirlet7c-1, H1f0, Bdh2, Spon2, Itm2a, Egfl6, Sbspon, Wt1os, Gpc3, Cldn11,
Smim48, Gm10048, Fmo1, Teddm1b, Fbn2, Olfml1, Gm5150, Igfbp2, Slc27a6, Gabra3, Mdk, Ctss, Or4s2b, Piezo2, Epha7, Prelp, Mgarp, Cxadr, 4930578G10Rik, C1qtnf7, Mpeg1, Gm5859, Mir675, Slc16a3, Ly86,
Gpr174, Dleu2, Ccn3, Coxfa4l2, Stc2, Lama4, Msr1, Sfrp1, Pam, Tspan18, Igfbp4, Nova1, Npy6r, Tubb4a, Arrdc3, Serping1, Chchd10, Fat3, Ephb2, Elmo1, Cyp4a31, Cdc50b, Gata6, Sema3d, E330027M22Rik,
Pdgfra, Tmem51os1, Gsta4, Nt5e, Apoe, Il33, Or14c43, Fxyd1

Study: GSE36630
